Gene set: ZFAND5
Species: Homo sapiens
Database: Harmonizome dataset CM4AI KOLF21J CRISPRi Gene Perturbation Atlas
Description: zinc finger, AN1-type domain 5.  (NCBI Entrez Gene Database, 7763)
Set type: gene perturbation
Association: gene-gene perturbation associations by differential expression of gene A following perturbation of gene B
Measurement: gene expression by RNA-seq

Increased expression (271):
COL19A1, CCNB3, PEAR1, SH2D7, PROB1, OR2AG2, CDKN2B, ELSPBP1, TMEM100, GJB5, AADACL3, UCP1, FOXR1, TMEM151B, SLC35G5, TMPRSS11F, HLX, CD5, INHBC, SACK1A, FBXL8, SCN2B, BSND, TMEM176B, ZEB2,
TSGA13, PRODH2, DMRTC1B, FOLR3, ATOH8, TRPC5OS, LGALS2, CLEC14A, ASGR2, MYL7, FAM181B, MAS1, ITIH6, ZNF804B, SLC10A5, LEP, STOML1, OR5V1, MYOM3, SLC39A4, GCKR, RAPSN, LCN15, RGPD4, RGPD3,
KIAA2012, KCNE2, MEIKIN, ACKR5, COL15A1, FGF7, SYCP2, CPNE8-AS1, SPI1, TBC1D3L, ANO3, OR52E5, OR51M1, KHDC1L, ABCA9, OR7D2, NPIPB8, GDF7, PNPLA1, LRRC71, VN1R1, GPR35, DUSP13B, LOC124904411, LY6L,
DIPK1C, MINAR2, CLXN, ANKRD40CL, TCIM, CPHXL2, STING1, FDXACB1, CCER1, OR10AG1, IL1R2, TFEB, OR2AT4, NR1I3, PTP4A1, CBLN3, ANXA10, CCR6, MAGEB3, TUBA3E, CFAP99, SLC35D3, FPR1, AWAT1, MC1R,
PGA5, CAPN8, ALG10B, TACR2, SBSN, CELA2A, GLIPR1L2, CCR4, EXOC3L1, GJD2, PLEKHD1, KLRF2, SLC22A16, FAM177B, UTS2B, KIF4B, EPGN, ZMYND15, RORC, SMIM22, MORC1, DUSP26, CALR3, ITGB3, DLX3,
PIK3C2G, CARNS1, NUTM2F, ABCA10, ACSM1, NT5DC4, AGR2, RNF128, ZCCHC12, HHATL, HSPA1L, ADAMDEC1, DGCR6, GPR50, EMP1, MAB21L2, KAZALD1, APBB1IP, LMOD2, ANKS4B, APLNR, MRGPRE, PPP1R14C, KISS1, CERS3,
IL19, BCO1, RNF222, TSPAN32, FCGR3A, CTAG2, FRMPD1, GREM2, NRSN1, GPR149, INMT, LRRC24, POU4F2, ANGPTL6, EBI3, WFDC13, GPRC6A, FXYD3, ACSM2A, NEUROD2, AMIGO3, TMEM156, SLC25A34, F13B, RNASE6,
DRC1, RHAG, SH2D1A, CHST5, PODN, CYP4B1, PSMA8, RNF148, LMO3, ACSS1, MGST3, DNAH6, SLIRP, SPX, ERP29, NOB1, PACSIN3, PNKD, SETD7, UBE2D1, LUC7L, MT2A, RNFT1, ABCA12, SNX4,
SLC6A11, IDNK, MAGOHB, BLVRB, SVIP, CISH, RASA4B, NOD2, NOS3, KTN1, SLC24A5, STYK1, FAM178B, ATXN7L2, FGF18, C2CD4D, EXOG, LRRC66, TIMM22, EBF2, RITA1, PSMD1, PKM, MAP2K6, SUMO3,
LRRC4C, RPL7L1, SPIRE2, CRLF2, MLIP, IRAK4, TMED8, DGKE, ATP5F1B, EIF4A2, CCDC34, CIITA, TSLP, MYO1A, GNL2, STRAP, EEF1D, STAM2, SLC25A38, PRNP, HCFC1, RWDD3, F2RL1, TECR, DTX3,
IRAK1, OXCT2, TMEM121B, CCDC157, TMEM123, C6orf132, PRELID3B, RPL19, PERP, PYGL, DHX9, PSMD11, PRPF38B, GABRB1, PELI1, STK32B, TLE5, TMEM31, MT1F, ADAM28, PDLIM2

Decreased expression (111):
- CCL28 (C-C motif chemokine ligand 28)
- CR1 (complement C3b/C4b receptor 1 (Knops blood group))
- TTLL2 (tubulin tyrosine ligase like 2)
- MALL (mal, T cell differentiation protein like)
- FAM43B (family with sequence similarity 43 member B)
- LPP (LIM domain containing preferred translocation partner in lipoma)
- CYP2B6 (cytochrome P450 family 2 subfamily B member 6)
- LAYN (layilin)
- MADCAM1 (mucosal vascular addressin cell adhesion molecule 1)
- PARP10 (poly(ADP-ribose) polymerase family member 10)
- IER5L (immediate early response 5 like)
- FABP12 (fatty acid binding protein 12)
- YY2 (YY2 transcription factor)
- FOXN4 (forkhead box N4)
- LCP1 (lymphocyte cytosolic protein 1)
- TMEM79 (transmembrane protein 79)
- ASMT (acetylserotonin O-methyltransferase)
- CFAP141 (cilia and flagella associated protein 141)
- SPRR2F (small proline rich protein 2F)
- TRPA1 (transient receptor potential cation channel subfamily A member 1)
- PRDM6 (PR/SET domain 6)
- PABPC1L2B (poly(A) binding protein cytoplasmic 1 like 2B)
- LOC124900192 (uncharacterized LOC124900192)
- CTRL (chymotrypsin like)
- DHDH (dihydrodiol dehydrogenase)
- PCDHB9 (protocadherin beta 9)
- HES3 (hes family bHLH transcription factor 3)
- FRMD1 (FERM domain containing 1)
- SERF1B (small EDRK-rich factor 1B)
- CIMAP1B (ciliary microtubule associated protein 1B)
- CNTD1 (cyclin N-terminal domain containing 1)
- SVOP (SV2 related protein)
- SMPD1 (sphingomyelin phosphodiesterase 1)
- MEPE (matrix extracellular phosphoglycoprotein)
- TMEM204 (transmembrane protein 204)
- CXCR2 (C-X-C motif chemokine receptor 2)
- PEBP4 (phosphatidylethanolamine binding protein 4)
- PCDHGA7 (protocadherin gamma subfamily A, 7)
- SEZ6L (seizure related 6 homolog like)
- CNGB3 (cyclic nucleotide gated channel subunit beta 3)
- SCN4A (sodium voltage-gated channel alpha subunit 4)
- TNNI3K (TNNI3 interacting kinase)
- CLCN2 (chloride voltage-gated channel 2)
- SNAI3 (snail family transcriptional repressor 3)
- ZSCAN31 (zinc finger and SCAN domain containing 31)
- CCDC81 (coiled-coil domain containing 81)
- AMMECR1L (AMMECR1 like)
- BCL2L14 (BCL2 like 14)
- DEUP1 (deuterosome assembly protein 1)
- PEX11G (peroxisomal biogenesis factor 11 gamma)
- ANKLE2 (ankyrin repeat and LEM domain containing 2)
- EXOSC4 (exosome component 4)
- ATF4 (activating transcription factor 4)
- CCDC149 (coiled-coil domain containing 149)
- IGSF5 (immunoglobulin superfamily member 5)
- PRKCD (protein kinase C delta)
- CFAP77 (cilia and flagella associated protein 77)
- SATB2 (SATB homeobox 2)
- TAF1C (TATA-box binding protein associated factor, RNA polymerase I subunit C)
- CREG2 (cellular repressor of E1A stimulated genes 2)
- ERGIC1 (endoplasmic reticulum-golgi intermediate compartment 1)
- NELL1 (neural EGFL like 1)
- TRIM58 (tripartite motif containing 58)
- EXO1 (exonuclease 1)
- HYI (hydroxypyruvate isomerase (putative))
- CIZ1 (CDKN1A interacting zinc finger protein 1)
- XPO5 (exportin 5)
- MTHFD2L (methylenetetrahydrofolate dehydrogenase (NADP+ dependent) 2 like)
- ADAM8 (ADAM metallopeptidase domain 8)
- HOGA1 (4-hydroxy-2-oxoglutarate aldolase 1)
- FAM229A (family with sequence similarity 229 member A)
- SORBS3 (sorbin and SH3 domain containing 3)
- ZNF862 (zinc finger protein 862)
- ACTRT3 (actin related protein T3)
- POLR1G (RNA polymerase I subunit G)
- WDR25 (WD repeat domain 25)
- SLC13A5 (solute carrier family 13 member 5)
- SFR1 (SWI5 dependent homologous recombination repair protein 1)
- ZNF565 (zinc finger protein 565)
- IL6ST-DT (IL6ST divergent transcript)
- STOX2 (storkhead box 2)
- RAB32 (RAB32, member RAS oncogene family)
- ELAVL1 (ELAV like RNA binding protein 1)
- CYP27C1 (cytochrome P450 family 27 subfamily C member 1)
- H3C2 (H3 clustered histone 2)
- MRPL36 (mitochondrial ribosomal protein L36)
- EOLA2 (endothelium and lymphocyte associated ASCH domain 2)
- HAGH (hydroxyacylglutathione hydrolase)
- AFF3 (ALF transcription elongation factor 3)
- BTBD10 (BTB domain containing 10)
- OARD1 (O-acyl-ADP-ribose deacylase 1)
- SIPA1L2 (signal induced proliferation associated 1 like 2)
- SOX8 (SRY-box transcription factor 8)
- SMYD4 (SET and MYND domain containing 4)
- ZNF774 (zinc finger protein 774)
- SPDYE17 (speedy/RINGO cell cycle regulator family member E17)
- PCIF1 (phosphorylated CTD interacting factor 1)
- GTF3C6 (general transcription factor IIIC subunit 6)
- C12orf43 (chromosome 12 open reading frame 43)
- LYSMD1 (LysM domain containing 1)
- NPRL3 (NPR3 like, GATOR1 complex subunit)
- AGBL3 (AGBL carboxypeptidase 3)
- ZNF655 (zinc finger protein 655)
- HSPBAP1 (HSPB1 associated protein 1)
- ZNF524 (zinc finger protein 524)
- CAPN3 (calpain 3)
- WASF3 (WASP family member 3)
- FAM216A (family with sequence similarity 216 member A)
- NINL (ninein like)
- GSPT1 (G1 to S phase transition 1)
- LSM14B (LSM family member 14B)
